Organism: Homo sapiens
Source: Harmonizome dataset NIBR DRUG-seq U2OS MoA Box Gene Expression Profiles
Set type: drug perturbation
Association: gene-drug perturbation associations by differential expression of gene following drug perturbation
Measurement: gene expression by RNA-seq

Increased expression (3):
RPS29 FOXP1 RPS21

Decreased expression (1):
- ZMPSTE24 (zinc metallopeptidase STE24)

Gene list: AD-72-OW33_1uM
Dose=1uM, 2-[2-[[3-[(3~{S})-3-azanyl-2,3-dihydro-1-benzofuran-5-yl]-5-(2-cyanopropan-2-yl)phenyl]methoxy]phenyl]ethanoic acid (Novartis, 146673503)
Link: https://pubchem.ncbi.nlm.nih.gov/compound/146673503
